Organism: Homo sapiens
Source: Enrichr library LINCS L1000 Chem Pert
Set type: genes differentially expressed after treatment with a drug or compound
Resource: https://clue.io/

Up-regulated or higher (46):
FOS, SNHG32, DUSP10, NQO1, H1-0, SPINK2, SPATA20, YTHDF1, ITGB2, FHL1, ALDH2, FN1, HSD17B11, STK39, CIRBP, CST1, SLC4A4, CARS1, VAT1, TAOK3, GPX1, SLC7A11, CFD, BEX3, LDOC1,
RNASE1, DMAC2L, GSTM3, MAPT, TPP1, ASS1, PXDN, ADAM28, DPYSL2, SEPTIN6, RAB4A, DNAJB1, ARMCX2, EIF4EBP1, TCEAL9, TNFAIP2, ASNS, MYCN, SOD2, PDGFD, PYCR1

Down-regulated or lower (86):
- PCNA (proliferating cell nuclear antigen)
- IL13RA2 (interleukin 13 receptor subunit alpha 2)
- POLE2 (DNA polymerase epsilon 2, accessory subunit)
- NLGN4X (neuroligin 4 X-linked)
- TM9SF3 (transmembrane 9 superfamily member 3)
- PDLIM1 (PDZ and LIM domain 1)
- RRM2 (ribonucleotide reductase regulatory subunit M2)
- HMGB2 (high mobility group box 2)
- CCNF (cyclin F)
- RGS2 (regulator of G protein signaling 2)
- INAVA (innate immunity activator)
- EZH2 (enhancer of zeste 2 polycomb repressive complex 2 subunit)
- BIRC5 (baculoviral IAP repeat containing 5)
- NSDHL (NAD(P) dependent 3-beta-hydroxysteroid dehydrogenase NSDHL)
- GINS2 (GINS complex subunit 2)
- CENPU (centromere protein U)
- SFTPB (surfactant protein B)
- CDK4 (cyclin dependent kinase 4)
- CLCA2 (chloride channel accessory 2)
- LTF (lactotransferrin)
- RUBCNL (rubicon like autophagy enhancer)
- PTPRZ1 (protein tyrosine phosphatase receptor type Z1)
- CPS1 (carbamoyl-phosphate synthase 1)
- PDPN (podoplanin)
- CDK1 (cyclin dependent kinase 1)
- BAZ1A (bromodomain adjacent to zinc finger domain 1A)
- GGCT (gamma-glutamylcyclotransferase)
- TBC1D9 (TBC1 domain family member 9)
- CDC20 (cell division cycle 20)
- KIF14 (kinesin family member 14)
- GPRC5A (G protein-coupled receptor class C group 5 member A)
- SERPINA1 (serpin family A member 1)
- RFC2 (replication factor C subunit 2)
- CEACAM1 (CEA cell adhesion molecule 1)
- AEBP1 (AE binding protein 1)
- TACSTD2 (tumor associated calcium signal transducer 2)
- YKT6 (YKT6 vesicular SNARE protein)
- CCNB2 (cyclin B2)
- ASPM (assembly factor for spindle microtubules)
- FEN1 (flap structure-specific endonuclease 1)
- CDH3 (cadherin 3)
- CD24 (CD24 molecule)
- TMEM243 (transmembrane protein 243)
- MAD2L1 (mitotic arrest deficient 2 like 1)
- DTL (denticleless E3 ubiquitin protein ligase adapter)
- RPS6KA1 (ribosomal protein S6 kinase A1)
- H2AZ2 (H2A.Z variant histone 2)
- PRC1 (protein regulator of cytokinesis 1)
- UBE2S (ubiquitin conjugating enzyme E2 S)
- NETO2 (neuropilin and tolloid like 2)
- CTSH (cathepsin H)
- KRT17 (keratin 17)
- KLF5 (KLF transcription factor 5)
- PNP (purine nucleoside phosphorylase)
- LMNB1 (lamin B1)
- SOX11 (SRY-box transcription factor 11)
- PDLIM4 (PDZ and LIM domain 4)
- MKI67 (marker of proliferation Ki-67)
- FOXM1 (forkhead box M1)
- DBF4 (DBF4-CDC7 kinase regulatory subunit)
- AQP3 (aquaporin 3 (Gill blood group))
- COL6A2 (collagen type VI alpha 2 chain)
- HEPH (hephaestin)
- HELLS (helicase, lymphoid specific)
- IL1R2 (interleukin 1 receptor type 2)
- TNC (tenascin C)
- WNT5A (Wnt family member 5A)
- TOP2A (DNA topoisomerase II alpha)
- TSPAN8 (tetraspanin 8)
- TRIP13 (thyroid hormone receptor interactor 13)
- LAMP5 (lysosome associated membrane protein 5)
- ATAD2 (ATPase family AAA domain containing 2)
- ZWINT (ZW10 interacting kinetochore protein)
- ARG1 (arginase 1)
- RBP1 (retinol binding protein 1)
- NR1H2 (nuclear receptor subfamily 1 group H member 2)
- USP1 (ubiquitin specific peptidase 1)
- SMC4 (structural maintenance of chromosomes 4)
- NFIB (nuclear factor I B)
- CCNA2 (cyclin A2)
- GCH1 (GTP cyclohydrolase 1)
- SFRP1 (secreted frizzled related protein 1)
- CHEK2 (checkpoint kinase 2)
- CDH1 (cadherin 1)
- FAS (Fas cell surface death receptor)
- IGF2BP3 (insulin like growth factor 2 mRNA binding protein 3)

Gene list: LJP007 HCC515 24H-sutent-1.11
